BRD-K99640003
Homo sapiens, Harmonizome dataset LINCS L1000 CMAP Chemical Perturbation Consensus Signatures

Set type: small molecule perturbation
Association: gene-small molecule associations by differential expression of gene following small molecule perturbation
Measurement: gene expression by L1000 assay

Increased expression (37):
- MNAT1 (MNAT1 component of CDK activating kinase)
- SMAD3 (SMAD family member 3)
- MT2A (metallothionein 2A)
- SCRN1 (secernin 1)
- MPHOSPH10 (M-phase phosphoprotein 10)
- EFR3B (EFR3 homolog B)
- HNRNPL (heterogeneous nuclear ribonucleoprotein L)
- HSPD1 (heat shock protein family D (Hsp60) member 1)
- CD40 (CD40 molecule)
- CCT2 (chaperonin containing TCP1 subunit 2)
- MAK16 (MAK16 homolog)
- FXR1 (FMR1 autosomal homolog 1)
- CXCL9 (C-X-C motif chemokine ligand 9)
- CHRNB3 (cholinergic receptor nicotinic beta 3 subunit)
- CCT4 (chaperonin containing TCP1 subunit 4)
- CCL25 (C-C motif chemokine ligand 25)
- MYO16 (myosin XVI)
- RAB29 (RAB29, member RAS oncogene family)
- MEP1B (meprin A subunit beta)
- FANCI (FA complementation group I)
- HOXA1 (homeobox A1)
- GPX4 (glutathione peroxidase 4)
- CDV3 (CDV3 homolog)
- RIPPLY3 (ripply transcriptional repressor 3)
- BST2 (bone marrow stromal cell antigen 2)
- KCNA2 (potassium voltage-gated channel subfamily A member 2)
- PHLPP2 (PH domain and leucine rich repeat protein phosphatase 2)
- TPM2 (tropomyosin 2)
- SLC7A9 (solute carrier family 7 member 9)
- EIF3F (eukaryotic translation initiation factor 3 subunit F)
- LINC00474 (long independently transcribed non-coding RNA 474)
- MN1 (MN1 proto-oncogene, transcriptional regulator)
- SCUBE2 (signal peptide, CUB domain and EGF like domain containing 2)
- CEP41 (centrosomal protein 41)
- RBM28 (RNA binding motif protein 28)
- ADAM23 (ADAM metallopeptidase domain 23)
- ELP3 (elongator acetyltransferase complex subunit 3)

Decreased expression (78):
FASTKD5, INSIG1, FABP3, NSDHL, PCSK1, PPARA, MVK, SCNN1A, NOX1, DHCR24, DHCR7, MAP7, MSMO1, EXPH5, CYP51A1, FAIM2, AMACR, SYNDIG1, PRKACG, QPCT, LINC00667, BCL2L13, TBXAS1, EMX2, CDH2,
LZTS3, ID4, FDPS, ST3GAL4, RDH11, FADS1, SCD, RNASE1, CNTNAP2, RNF167, RAPSN, FDFT1, FOXG1, STYXL1, RETREG1, GASK1B, NFATC3, LRRC31, MEIS1, TMX2, SELENOP, GLB1L2, IDH3B, SC5D, OVOL2,
TLR4, CTNNA2, PDZK1IP1, DUSP13B, HSD17B7, TRIM38, CKMT2, MANSC1, AOAH, CNIH3, MAFB, SLC44A4, HMGCS1, DNAJC12, MAP2K7, GLB1, RASAL1, HOXB9, HMGB3, ERG28, SPON1, CERS6, PNPLA3, SDHAP1, KCNK7,
IZUMO4, AACS, KRT84
